Gene set: sulfaphenazole-5507
Species: Homo sapiens
Database: Harmonizome dataset CMAP Signatures of Differentially Expressed Genes for Small Molecules
Set type: small molecule perturbation
Association: gene-small molecule associations by differential expression of gene following small molecule perturbation
Measurement: gene expression by microarray

Increased expression (99):
- ABHD6 (abhydrolase domain containing 6, acylglycerol lipase)
- ACP3 (acid phosphatase 3)
- ACTG2 (actin gamma 2, smooth muscle)
- ADGB (androglobin)
- ADTRP (androgen dependent TFPI regulating protein)
- ALDH7A1 (aldehyde dehydrogenase 7 family member A1)
- ANGEL2 (angel homolog 2)
- ANKRD6 (ankyrin repeat domain 6)
- ARFRP1 (ARF related protein 1)
- ARHGEF28 (Rho guanine nucleotide exchange factor 28)
- ARID4B (AT-rich interaction domain 4B)
- BIN1 (bridging integrator 1)
- C1orf159 (chromosome 1 open reading frame 159)
- C2 (complement C2)
- CDK3 (cyclin dependent kinase 3)
- CEP68 (centrosomal protein 68)
- COL19A1 (collagen type XIX alpha 1 chain)
- CTDP1 (CTD phosphatase 1)
- CUL4B (cullin 4B)
- DDX17 (DEAD-box helicase 17)
- DLGAP4 (DLG associated protein 4)
- DNAJC16 (DnaJ heat shock protein family (Hsp40) member C16)
- DSC2 (desmocollin 2)
- DTX2P1-UPK3BP1-PMS2P11 (DTX2P1-UPK3BP1-PMS2P11 readthrough, transcribed pseudogene)
- ECPAS (Ecm29 proteasome adaptor and scaffold)
- ELOVL2 (ELOVL fatty acid elongase 2)
- ENTPD7 (ectonucleoside triphosphate diphosphohydrolase 7)
- EPHA3 (EPH receptor A3)
- EVPL (envoplakin)
- FCER1A (Fc epsilon receptor Ia)
- FGF13 (fibroblast growth factor 13)
- FGFR4 (fibroblast growth factor receptor 4)
- GAL (galanin and GMAP prepropeptide)
- GBP1 (guanylate binding protein 1)
- GMPR (guanosine monophosphate reductase)
- GNAO1 (G protein subunit alpha o1)
- GPM6B (glycoprotein M6B)
- GPR176 (G protein-coupled receptor 176)
- GSK3A (glycogen synthase kinase 3 alpha)
- H1-4 (H1.4 linker histone, cluster member)
- HNMT (histamine N-methyltransferase)
- HOXA10 (homeobox A10)
- HOXB2 (homeobox B2)
- IL1RAP (interleukin 1 receptor accessory protein)
- IQCC (IQ motif containing C)
- KLF3 (KLF transcription factor 3)
- KLF6 (KLF transcription factor 6)
- LRIG1 (leucine rich repeats and immunoglobulin like domains 1)
- LRRC14 (leucine rich repeat containing 14)
- MACROH2A1 (macroH2A.1 histone)
- MAPK8 (mitogen-activated protein kinase 8)
- MCTP1 (multiple C2 and transmembrane domain containing 1)
- MED6 (mediator complex subunit 6)
- MMP25 (matrix metallopeptidase 25)
- NPAT (nuclear protein, coactivator of histone transcription)
- NR4A1 (nuclear receptor subfamily 4 group A member 1)
- OR52A1 (olfactory receptor family 52 subfamily A member 1)
- PART1 (prostate androgen-regulated transcript 1)
- PARVB (parvin beta)
- PHC1 (polyhomeotic homolog 1)
- PIP4K2B (phosphatidylinositol-5-phosphate 4-kinase type 2 beta)
- PLCD1 (phospholipase C delta 1)
- QPCTL (glutaminyl-peptide cyclotransferase like)
- REC8 (REC8 meiotic cohesin complex component)
- RIMS3 (regulating synaptic membrane exocytosis 3)
- SGK2 (serum/glucocorticoid regulated kinase 2)
- SIVA1 (SIVA1 apoptosis inducing factor)
- SLC16A4 (solute carrier family 16 member 4)
- SLC66A1 (solute carrier family 66 member 1)
- SLC7A8 (solute carrier family 7 member 8)
- SOS2 (SOS Ras/Rho guanine nucleotide exchange factor 2)
- SOX2 (SRY-box transcription factor 2)
- SP1 (Sp1 transcription factor)
- SPTBN1 (spectrin beta, non-erythrocytic 1)
- STARD5 (StAR related lipid transfer domain containing 5)
- STK17A (serine/threonine kinase 17a)
- STRN3 (striatin 3)
- STX7 (syntaxin 7)
- SYBU (syntabulin)
- TICAM1 (TIR domain containing adaptor molecule 1)
- TLK1 (tousled like kinase 1)
- TMEFF1 (transmembrane protein with EGF like and two follistatin like domains 1)
- TMEM63A (transmembrane protein 63A)
- TNFRSF11B (TNF receptor superfamily member 11b)
- TNFRSF25 (TNF receptor superfamily member 25)
- TNRC6B (trinucleotide repeat containing adaptor 6B)
- TRIL (TLR4 interactor with leucine rich repeats)
- TSPAN32 (tetraspanin 32)
- TYRP1 (tyrosinase related protein 1)
- VN1R1 (vomeronasal 1 receptor 1)
- VPS13B (vacuolar protein sorting 13 homolog B)
- WAPL (WAPL cohesin release factor)
- WIZ (WIZ zinc finger)
- WSCD1 (WSC domain sialate O sulfotransferase 1)
- XRCC3 (X-ray repair cross complementing 3)
- ZBTB44 (zinc finger and BTB domain containing 44)
- ZMAT4 (zinc finger matrin-type 4)
- ZNF747 (zinc finger protein 747)
- ZYX (zyxin)

Decreased expression (98):
- ACAD10 (acyl-CoA dehydrogenase family member 10)
- ADGRG2 (adhesion G protein-coupled receptor G2)
- ALKBH4 (alkB homolog 4, lysine demethylase)
- AP4M1 (adaptor related protein complex 4 subunit mu 1)
- C8ORF60
- CDON (cell adhesion associated, oncogene regulated)
- CEBPA (CCAAT enhancer binding protein alpha)
- CHKB (choline kinase beta)
- CLCF1 (cardiotrophin like cytokine factor 1)
- CLEC4E (C-type lectin domain family 4 member E)
- CRADD (CARD and death domain containing adaptor protein)
- CWF19L1 (CWF19 like cell cycle control factor 1)
- CYP1A1 (cytochrome P450 family 1 subfamily A member 1)
- DGCR11 (DiGeorge syndrome critical region gene 11)
- DOCK1 (dedicator of cytokinesis 1)
- EFNA3 (ephrin A3)
- ELSPBP1 (epididymal sperm binding protein 1)
- ETNK2 (ethanolamine kinase 2)
- FAAP100 (FA core complex associated protein 100)
- FAM204A (family with sequence similarity 204 member A)
- FAM53B (family with sequence similarity 53 member B)
- FBXL15 (F-box and leucine rich repeat protein 15)
- FBXW7 (F-box and WD repeat domain containing 7)
- FOSL1 (FOS like 1, AP-1 transcription factor subunit)
- FURIN (furin, paired basic amino acid cleaving enzyme)
- FUZ (fuzzy planar cell polarity protein)
- GAA (alpha glucosidase)
- GABRB2 (gamma-aminobutyric acid type A receptor subunit beta2)
- GCNT2 (glucosaminyl (N-acetyl) transferase 2 (I blood group))
- H1-3 (H1.3 linker histone, cluster member)
- H4C4 (H4 clustered histone 4)
- H4C6 (H4 clustered histone 6)
- HOXC10 (homeobox C10)
- HS1BP3 (HCLS1 binding protein 3)
- IL17RA (interleukin 17 receptor A)
- IMPG2 (interphotoreceptor matrix proteoglycan 2)
- IRF6 (interferon regulatory factor 6)
- ITGA10 (integrin subunit alpha 10)
- ITPKB (inositol-trisphosphate 3-kinase B)
- KCNF1 (potassium voltage-gated channel modifier subfamily F member 1)
- KIZ (kizuna centrosomal protein)
- KYAT1 (kynurenine aminotransferase 1)
- LAMA3 (laminin subunit alpha 3)
- LGALS3BP (galectin 3 binding protein)
- LIN7B (lin-7 cell polarity scaffold B)
- LMO2 (LIM domain only 2)
- MAP7D1 (MAP7 domain containing 1)
- MAPKBP1 (mitogen-activated protein kinase binding protein 1)
- MITF (melanocyte inducing transcription factor)
- MOGS (mannosyl-oligosaccharide glucosidase)
- MRPL44 (mitochondrial ribosomal protein L44)
- NECTIN3 (nectin cell adhesion molecule 3)
- NIPAL2 (NIPA like domain containing 2)
- NKAIN1 (sodium/potassium transporting ATPase interacting 1)
- NOL6 (nucleolar protein 6)
- NXPH4 (neurexophilin 4)
- PADI1 (peptidyl arginine deiminase 1)
- PCDHGB5 (protocadherin gamma subfamily B, 5)
- PDZRN3 (PDZ domain containing ring finger 3)
- PGAP6 (post-GPI attachment to proteins 6)
- PGPEP1 (pyroglutamyl-peptidase I)
- PLEKHO1 (pleckstrin homology domain containing O1)
- POLH (DNA polymerase eta)
- POR (cytochrome p450 oxidoreductase)
- PREX2 (phosphatidylinositol-3,4,5-trisphosphate dependent Rac exchange factor 2)
- PRKACG (protein kinase cAMP-activated catalytic subunit gamma)
- PRSS22 (serine protease 22)
- RAB5B (RAB5B, member RAS oncogene family)
- REM1 (RRAD and GEM like GTPase 1)
- RFNG (RFNG O-fucosylpeptide 3-beta-N-acetylglucosaminyltransferase)
- RFTN1 (raftlin, lipid raft linker 1)
- RNF126P1 (ring finger protein 126 pseudogene 1)
- RNF170 (ring finger protein 170)
- RNF43 (ring finger protein 43)
- RPL23AP32 (ribosomal protein L23a pseudogene 32)
- SCN1B (sodium voltage-gated channel beta subunit 1)
- SIRT6 (sirtuin 6)
- SLC12A5 (solute carrier family 12 member 5)
- SLC29A3 (solute carrier family 29 member 3)
- SLC37A1 (solute carrier family 37 member 1)
- SPACA9 (sperm acrosome associated 9)
- TINF2 (TERF1 interacting nuclear factor 2)
- TNFSF9 (TNF superfamily member 9)
- TNKS2 (tankyrase 2)
- TRAF2 (TNF receptor associated factor 2)
- TRMT2A (tRNA methyltransferase 2A)
- TRPC4AP (transient receptor potential cation channel subfamily C member 4 associated protein)
- TUBA3C (tubulin alpha 3c)
- TUT1 (terminal uridylyl transferase 1, U6 snRNA-specific)
- TWF2 (twinfilin actin binding protein 2)
- WDR19 (WD repeat domain 19)
- XAB2 (XPA binding protein 2)
- YJU2 (YJU2 splicing factor homolog)
- ZCWPW1 (zinc finger CW-type and PWWP domain containing 1)
- ZFHX3 (zinc finger homeobox 3)
- ZNF276 (zinc finger protein 276)
- ZNF282 (zinc finger protein 282)
- ZSCAN31 (zinc finger and SCAN domain containing 31)
